Osimertinib (mesylate)_CFPAC-1
Homo sapiens, Harmonizome dataset Tahoe Therapeutics Tahoe 100M Perturbation Atlas

Osimertinib (mesylate) perturbation in CFPAC-1 cell line (Tahoe Therapeutics)

Set type: drug perturbation
Association: gene-drug perturbation associations by differential expression of gene following drug perturbation
Measurement: gene expression by RNA-seq

Increased expression (100):
IGFBP3 FTH1 HSP90AB1 AKAP12 LAMB3 MYH9 VEGFA ERRFI1 PCBP2 RBPJ MAP4K4 HSP90B1 CCNY PPP1R15A APLP2 RCOR1 CCNL1 KTN1 HNRNPA1 NPM1 FLNB HSP90AA1 ANKRD11 NDRG1 BRD2
PRRC2C MCL1 BNIP3 UBA6 CIB1 GRB10 SPAG9 KMT2C TPM3 ZFP36L1 FHIP1A DTNA ELL2 NAMPT ITGB1 CTNNA1 HDGF FOSL1 DDIT4 MACF1 EEF2 B2M HELZ EIF5 KMT2E
NUP58 MYL6 TNFAIP2 SPTBN1 PNN HNRNPU HNRNPDL TXNIP SLC2A1 SERPINB1 DSPP C3 ACTR3 P4HB RNASE1 CALR RPL3 STC2 PLOD2 PTPN12 PDIA6 MSN NIPA1 PICALM ESYT2
TGM2 FAM13A RIOK3 SMAD3 DNAJC5 ADAM28 HILPDA BNIP3L SF3B1 DIAPH1 SRRM2 HPCAL1 PTMA BIRC3 SERPINA1 ZMIZ1 HUWE1 ZFP36 MYO1B TFG HNRNPC KDM6A ATP2B4 RAB6A AFAP1

Decreased expression (100):
GAPDH, TMSB10, ACTG1, HSPA5, ERO1A, TPT1, MT1X, MMP7, INPP4B, UBC, S100A6, RPLP0, HLA-B, LOC112694756, RPLP1, CD55, EIF1, S100A10, SCD, ANXA2, RPL34, FTL, GNAS, TM4SF1, RPL19,
SLC5A3, AHNAK, HIF1A, PARP14, SYNE2, SLC38A1, RPS21, IER3, RPS24, ARL6IP1, KLF6, ALCAM, CD2AP, DSG2, VIM, RPS29, ATP1B1, BICC1, KRT19, LASP1, RPS23, EHBP1, NPEPPS, RPL23, NHS,
COXFA4L3, HMGA1, SP100, RPS8, ARF1, ABL2, TMEM263, RPL28, HDLBP, EFNA5, SLC7A11, LY6E, CDK12, HLA-E, PABPC1, LMO7, PATJ, OSMR, NRP1, RTN3, TUBB, RERE, FNIP1, ALDH1A3, SDC4,
BPTF, SYNRG, RAB1A, ASPH, MNAT1, JMJD1C, F3, NRG3, SEMA3A, RPS5, PDE4D, ARID4B, RNF213, RPL8, SEMA4B, TRIO, CCNI, DST, WIPF2, AP3B1, DCBLD2, PCDH7, SGMS2, UGDH, DPYD
